Organism: Homo sapiens
Source: Enrichr library RNAseq Automatic GEO Signatures Human
Set type: genes differentially expressed between conditions of a GEO RNA-seq study

Up-regulated or higher (250):
ABCG2, AC243687.1, ACOT7, AD000091.3, ADAMTS15, ADM, AHDC1, AHNAK2, ALDH3B1, ANKRD34A, ANKRD46, APBB1, AQP3, AREG, ARHGAP45, ARID3A, ARRB2, ARRDC3, ARRDC4, ARTN, ATG4D, ATP6V1E1, ATP6V1F, ATP9A, ATXN1,
AVL9, B3GAT3, BAK1, BCL9L, BLVRB, BNIP3, BRWD3, BTN2A1, CASP7, CBX4, CCL26, CCND3, CDK5R1, CFAP44, CGB7, CGN, CLCF1, CLDN4, COL1A1, COL5A1, CPA4, CPEB2, CPTP, CREB3L3, CRYBG2,
CSRP3, CUTA, CXCL16, CYP1A1, DAAM1, DCP2, DDRGK1, DERL1, DNAH12, DNAJC6, DVL1, EAF1, EDN2, EEF1A2, EEIG1, EGLN3, EIF3FP3, ELOVL1, EMP3, ENO2, EPHB4, EPN2, EREG, F2RL1, F3,
FAM162A, FAM234B, FAM3C2P, FAM47E-STBD1, FAM50A, FGFRL1, FTH1, FXR2, GALE, GAPDH, GDI1, GDPD5, GFPT1, GOLGA4, GSE1, H2AC18, HBEGF, HIP1R, HK2, HS3ST1, HSD3B1, IDH3G, IDS, IFNLR1, IGSF8,
IKBKGP1, IL1RAP, INSIG2, IRS1, ITGA5, JAG2, JMJD6, JPT1, KCTD13, KIAA0513, KIF3A, KLC2, KLHL28, KRT7, KRT8, LAMB3, LDHA, LDLRAP1, LHFPL2, LMNA, LRCH4, LRP11, LRP12, LTBP3, MAFK,
MAP3K10, MAPRE3, MARK2, MATCAP2, MED8, MGAT4A, MGAT5B, MICA, MICB, MLX, MTRNR2L6, MXD1, MYDGF, MYH15, MYO15B, NDEL1, NDUFA7, NEU1, NIPAL3, NREP, NTN4, NXN, ODAD3, OGDH, P4HA1,
P4HA2, PAG1, PAK6, PCNX2, PCYOX1L, PDK1, PDXP, PDZD7, PFKFB3, PFKFB4, PIN1, PIP4K2C, PITPNM3, PKP3, PLA2G15, PLB1, PLEKHA7, PLEKHA8, PLOD2, PMAIP1, PNPLA3, PPP1R3F, PPP2R5B, PRLR, PVR,
RAB11FIP1, RAB3A, RAB4B, RARA, RARRES2, RASSF7, RHOB, RHOD, RHPN2, RNASEK, RNF167, RP11-665C16.9, RP11-73M18.2, RPH3AL, RPL23AP42, RRAD, S100A3, SBNO2, SCAMP3, SDC2, SEC24A, SELENOS, SERPINB9, SFXN3, SGCB,
SHISA5, SLC25A4, SLC26A6, SLC2A3, SLC4A2, SMIM11, SMIM3, SPTB, SQSTM1, STBD1, STC1, STX3, STXBP1, SYNGR2, SYNGR3, SYVN1, TDG, TENT5B, TGFBR3, THBS1, TINAGL1, TLE1, TMCC2, TMED4, TMEM184A,
TMEM205, TMEM265, TMUB1, TNFRSF10A, TRIM54, TSC22D4, TUBB2BP1, TUFT1, TUSC2, TXNRD1, UACA, UBE2M, UBE2O, UBE2S, UBE2SP2, UXS1, VLDLR, VWA7, WFDC3, XKR8, YIPF6, ZBTB5, ZBTB7B, ZNF488, ZNF703

Down-regulated or lower (250):
SLC35B4, PCLO, ITGB1, TMEM184B, MORF4L2, GPRASP2, ACTN1, CNN2, LAMTOR1, MORF4L1, PPME1, E2F8, NEURL1B, PRSS12, EHD4, AK4, TFDP1, RLIM, PRDM4, C6orf120, GPRC5B, FOXM1, TRAPPC10, ADGRL2, TCF19,
RPS16, F2R, MAPK9, IL27RA, NAGA, ENPP1, CORO7, NBR1, OXSR1, PJA2, MMP14, CHD4, VPS45, SCD5, HMG20B, PEX19, TMEM14B, GNPDA1, SAP30L, ADI1, NFKB1, ORC4, TBC1D3I, MYBL2, MCRIP1,
RAB9B, SYNE2, TBC1D22B, NCS1, GSK3A, ELK4, RACGAP1, KRT8P11, EMC1, HMGN2, CNNM4, MTA1, SNX12, JAK1, CDC42, ARNT2, SH3GLB1, RNF149, CPNE3, SLC7A5, SHC1, ZBTB20, CABLES2, TGOLN2, CDC25B,
MAPKAPK2, CASP2, OCRL, ATP6V0C, SFT2D2, ATP1B1, KLHDC3, GLI3, APH1A, HK1, TMEM71, ELK3, FGD1, TMED8, PLAGL2, ZFYVE21, NHLRC2, ELOF1, ITPR2, STMN3, DCAF7, SLC25A44, ETS1, EGFR, DNAJC5,
BOD1L1, PLPP3, ZNF45, ANOS1, PHF19, C19orf12, ZNF275, POU2F2, ZNF496, TMEM123, PXN, CDH4, PKP4, PHF8, AAK1, TGIF2, C1orf21, TGFB1I1, CASP4, TSEN15, ZYX, CYB5R3, TSKU, HIBADH, TGM2,
KCTD20, AS3MT, FAM107B, PRRC2B, SIPA1L3, EI24, FMNL1, MED22, LRATD2, STAT5A, TCF12, KMT2B, GPR68, ADNP, E2F4, FBXO27, OGFR, ATN1, NCBP2, ROMO1, DISP2, CAB39L, TAF6, XXYLT1, PITPNC1,
HIVEP3, LIMD2, ZNF618, MRPS27, NUDT21, DOCK2, CBFB, DEF6, GRK2, TMEM14C, SRPK1, S1PR2, SHQ1, RHOF, INTS9, GPR153, INTS5, STEAP1, MYRF, KDM2B, SATB2, NPTXR, RPL39P5, CRACR2A, FASTK,
FBXO17, SKP2, SLC37A2, CCDC80, NUDT4, FBN1, SMG7, LMAN1, ABCB10, PRC1, NSMAF, ANKRD6, IL17RD, FNDC10, SZRD1, SHANK2, CASC3, MEN1, NUDCD3, AFAP1L1, ARMC10, ANKRD28, SMIM11B, PKM, RFK,
CABLES1, EIF4G1, CXXC1, TP73, DSE, CDKN1C, SUMO3, SDC1, SRPRA, TAX1BP3, KRT81, MTCH1, DENND1A, MCL1, TPD52L2, PTK7, PARVA, LRP4, CDC23, SH3RF3, TMEM164, ZNF827, TBC1D16, SELENON, SCN5A,
ZFP36L1, SPAG7, SRGAP1, MAVS, HIPK1, PBX2, RAP2B, COL27A1, ZNF512B, ZNF22, USP12, INIP, CTSW, STX6, SEPHS2, MELK, ILDR2, ANTXR1, C1QTNF3-AMACR, ITPR3, GAB2, ARHGAP22, NPAS2, AC007192.4, PRKX

Gene set: Receptors Coregulators Triple Negative GSE126276 2
Study: GSE126276
